BRD-K83670600
Homo sapiens, Harmonizome dataset LINCS L1000 CMAP Chemical Perturbation Consensus Signatures

Set type: small molecule perturbation
Association: gene-small molecule associations by differential expression of gene following small molecule perturbation
Measurement: gene expression by L1000 assay

Increased expression (297):
ATF5 TPM1 RPS15A FMO1 RPS27A KRTAP2-4 CORIN KERA PAX4 KIF26B HTR2C MANSC1 PTGS2 NUP42 CYSLTR1 NAT8B BAIAP2L2 BTN1A1 MYEF2 AIPL1 HSD17B11 CCDC144A CD320 CNTN5 USP29
MEOX1 ABI3BP RPS3A NPY5R NRIP2 CXCR2 IRF2 DKK2 CYP4A11 RPL37 MMP1 TIAM2 PLSCR2 FAABTP GUCY2F NIT2 CNDP2 KRT31 AFM ST8SIA3 SLC12A1 OR1E1 SEMA3A NSUN7 ZNF81
FCGR3B S1PR5 H4C1 MTIF2 ARHGAP24 NOX3 CEL PPEF2 GNG11 LINC00588 CCN4 UPK1A IFNA14 PHC2 CDH9 ECT2 HERC4 ISLR PKD2L2 TOMM34 NDUFA6 FAM186A NIPSNAP3B SLC13A1 TXNRD3
KCNA1 OR11A1 RBMX2 AQP9 FBLN5 TMOD2 PBLD STK32B FNTA IFNA16 STEEP1 BLZF1 MAGOHB HFE MCM6 GRM7 FGF20 AKR7A2 DUSP11 CTAGE1 LIPC PYROXD1 TRPV5 ZNF770 ALDH8A1
FOXF1 TSNAX EBNA1BP2 PTGIS RECQL MC3R MMP2 ARF6 GNGT1 EHHADH FAM66D CSN2 TNFSF4 ZNF835 MYDGF TAS2R13 IL1A SLC24A1 BMP5 CYP7A1 MMP27 STAMBP IL37 FCGR2A REN
SRD5A3 ZMYM1 SNAI2 SLCO4C1 IFNA1 RAB11A COL4A6 PLA2R1 MCF2L2 FBXO4 ZNF652 PDYN ERVMER34-1 NPVF UBE2D2 OGN BICC1 NDE1 RRP15 TFPI NPAT ZWINT PTRH2 PLAGL1 TAS2R16
LAMB1 GLYAT FAM135A GRM6 PAH SLC5A12 HAT1 EOLA2-DT SFN CRHR2 MFAP4 HOXA2 KRT34 G6PC1 G3BP1 SLC6A20 F10 SNW1 LYZL6 RAB9BP1 NUP93 CFH TEX12 GRIN2B DPEP2
TLR6 SNAPC5 ADGRA2 IFNW1 SLC35D2 BCHE VDAC3 CYP2B6 CYLC2 FBLN2 SPIN2A RIMS1 GPR6 CCR8 IFNA5 GNG10 ABCC2 SLC2A2 PDZRN4 GHR TPK1 TNIP3 CHAD WRNIP1 HPF1
TNP2 MARCHF1 TNN CDK17 AGO4 PF4V1 SRBD1 CCNJL LALBA CXCL6 MSRA ZNF780B RNPS1 ADAM8 PIWIL1 ZBTB20 GS1-600G8.3 CENPU UTP11 NUP54 KRTAP4-7 TAS2R14 PCDHB8 TRMT61B ADAMTS9
CLEC7A TAF13 ZNF362 ENTPD5 NLRP1 CABP5 GRM5 DUT OR2B2 ITGA9 ATF1 TAS2R10 PVT1 GTPBP10 COL8A2 BARD1 QTRT2 OMD PCDHGB4 MRPL20 GPR20 PLLP HRH4 ZNF205-AS1 COL14A1
GCKR ADH5 F9 CA1 PIGL RAB29 GPR87 TAS2R4 AADAC LPA GP6 COL9A2 RHOBTB1 KNL1 DKK4 ALOX12 SLC68A1 VPS4B PPIC TRIM32 RASSF9 FRG1 ZNF80 DDIT3 KCNH6
IL16 CFAP68 PHF20 CEP152 AZF1 RFPL1 EPPIN ULK2 NEB FASTKD2 THYN1 RBM22 MRAP OR2J3 CCDC121 HSD11B1 NMBR YIPF4 MN1 ZNF157 SHOX2 PTPRD

Decreased expression (260):
UNC119B, RPS6, SV2A, MLEC, RND2, ELK1, PIP4K2B, SSBP3, VPS13D, ATP13A2, ASAP3, RPL13, RNF31, CS, ATP2B4, CWC25, SPHK2, TADA3, SNPH, USP24, ARFIP2, ARID3B, CAMKMT, MYH7B, CAPG,
ASTN2, DENND2B, PSMB3, SOD1, RIMS3, ZNF669, BRPF1, FAU, LIMK1, AHCYL2, KDM1A, PRR14, ATP8B2, SPACA9, CHRNB1, TMEM135, KCNQ3, SYNGR3, DEAF1, ILK, ALDH18A1, PLEKHM2, ARHGAP44, CDK9, CACNB1,
UNC13B, CLIP2, CCL22, UBE2M, LIG1, NIPAL3, BICRA, RUVBL2, CASR, STX10, SIPA1L3, WDR55, BCL2L11, DPP3, PER1, KATNIP, PEX6, TRIM28, TAF10, DNM2, KCNN3, DGKD, VRK3, TPX2, THRAP3,
RAB3D, NEBL, CSDC2, ZNF331, SIT1, EVL, ZNF16, HNRNPUL2, IQCE, CDK5R1, EIF5A, UAP1L1, GPX4, GPR35, PSMC4, GREB1L, SLC1A2, POLD1, PBX3, TAOK2, SLC7A1, ZFPL1, GLI3, UCP3, FBXO46,
MYBL2, PIP5K1A, TYRO3, GSR, CSNK2A2, RAB5C, APH1A, SBF1, FOCAD, SNAI1, MAP1A, DNM1, TUBA4B, PITPNM1, RASA3, KEL, CARS1, ETHE1, SNHG14, TUBB2A, TMED9, POLG, TCIRG1, KPTN, AKR1B1,
TSNAXIP1, ACLY, RABEP1, AKAP9, B3GNT4, RFX2, NBPF10, CD82, SLC1A1, SLC22A3, NDC1, ZCWPW1, TMOD3, WDR1, CD44, ABTB2, KAT8, DEPP1, LTA, WAS, GIT2, EYA3, IRF2BP1, DNAJA4, CHKA,
IPO7, ATP1A1, PPP1R13L, PBX2P1, PYY2, IRGQ, STX1A, NHLH2, IQGAP1, NLRP2, AMBRA1, CDX2, RIC8A, CA5BP1, ST6GALNAC4, CLN3, NXF2, TG, MTA2, GLUL, RAC2, ALDH2, CLEC16A, FURIN, PRMT5,
TGFB1, XRCC3, OAT, RABAC1, EIF2S3, LINC01963, ZNF250, AICDA, TTC3, TRAK1, PDE8B, DENND1C, PAK3, GAP43, TYW1, FOXN3, SPRING1, DDB1, ORC2, TOM1L2, NT5DC2, AQP4, LRP5, HTATIP2, LLGL1,
TRPM6, COPA, PCBP3, SLC8A2, PAMR1, LSM14B, YBX3, KIDINS220, PIEZO1, DSCAM, OSM, HECTD3, MAS1, IKZF5, KIF2C, B3GNT2, FNDC3B, PYY, SLC7A5, GLUD2, PHLPP2, CDK2AP2, PLXNA3, TLE3, TAS2R7,
DBP, ID3, SENP3, MAGEA10, ACTL6B, TYK2, RAB3IL1, CYP26A1, PRPF39, PPP4R3A, FAF1, THEMIS2, HSPB1, PRB1, SCARB1, GNAO1, KPNA4, CDC50A, SAE1, PIDD1, AP1S2, CREB3, PSMB5, PRPF8, APLP1,
LINC01260, SYT5, GMDS, EEF2, KDM5B, HLCS, PTCH2, SELENOW, MEN1, SPTBN1
